GSE159678 4 V 3 CHLOROQUINE HUMAN
Homo sapiens, Enrichr library RummaGEO DrugPerturbations 2025

Study: GSE159678
Set type: genes differentially expressed after treatment with a drug or compound
Resource: https://rummageo.com/

Up-regulated or higher (944):
ABCA1, ABCA7, ABI3, ACAA1, ACAP1, ACOT8, ACP3, ACSS3, ACTG1, ACVRL1, ADAM15, ADAMTSL4, ADAR, ADD1, ADD3, ADGRE1, ADGRE5, ADISSP, ADORA3, ADRB2, AGAP2, AGER, AGGF1, AGTPBP1, AIF1,
AK2, AKAP13, AKIRIN2, AKNA, ALAD, ALOX5, AMPD2, ANG, ANKRD13A, ANKRD13D, ANKS1A, ANO8, ANP32A, ANP32E, AOAH, AP1G2, APAF1, APBB1IP, APOBEC3A_B, APOBEC3C, APOBR, APOL3, ARF6, ARHGAP1, ARHGAP26,
ARHGAP27, ARHGAP30, ARHGAP4, ARHGAP9, ARHGDIB, ARHGEF1, ARHGEF18, ARHGEF3, ARHGEF6, ARID1A, ARL11, ARL5A, ARLN, ARMC2, ARMH2, ARPC1A, ARPC1B, ARRB2, ASB8, ASGR1, ASGR2, ASH2L, ATF7, ATG16L2, ATP10A,
ATP11A, ATP2B4, ATPAF1, AVPR2, BACE1, BAG4, BAHCC1, BAZ2A, BCR, BICD2, BIN2, BLVRA, BLVRB, BPI, BTBD10, BTK, BTN3A1, C11orf21, C11orf71, C14orf93, C16orf54, C19orf38, C1GALT1, C1orf162, C1QA,
C1QB, C1QC, C1RL, C2orf68, C4orf33, C5AR2, CAB39, CALM1, CALML4, CAMK2G, CAP1, CAPN2, CAPNS1, CAPZB, CARD16, CARD6, CASP1, CASP10, CASP2, CASP4, CASP8, CATSPERD, CBFA2T3, CBL, CBX8,
CC2D2B, CCDC159, CCDC69, CCDC85B, CCDC88B, CCDC88C, CCND3, CCNY, CCR2, CD180, CD1D, CD300A, CD300C, CD300E, CD300H, CD300LB, CD302, CD33, CD36, CD37, CD4, CD93, CDA, CDADC1, CDC40,
CDC42, CDC42EP2, CDC42EP3, CDC42SE1, CDKN1B, CDKN2D, CEACAM4, CEBPD, CELF2, CEMIP2, CEP192, CEP250, CEP85L, CES2, CFP, CHST14, CHST15, CHSY1, CHURC1-FNTB, CIDEB, CISD1, CITED2, CKLF, CLEC3B, CLEC4G,
CLEC7A, CLEC9A, CLIC1, CLSTN1, CLTCL1, CLU, CMIP, CNN2, CNPY3, CNRIP1, COPG2, COQ5, CORO1A, CORO2A, COTL1, COX15, CPE, CPEB3, CPPED1, CPVL, CR1, CREB5, CREBBP, CRISPLD2, CRYBB1,
CRYBG1, CSF3R, CSK, CSRP1, CST3, CSTA, CTNNBIP1, CTSW, CUX1, CX3CR1, CXCR1, CXCR2, CXorf38, DAZAP2, DBNL, DCAF12, DCAF5, DDAH2, DDIAS, DECR1, DEF6, DENND10, DENND1A, DENND1C, DES,
DGAT2, DGKD, DGKG, DHRS12, DHX57, DIAPH1, DLC1, DNAAF11, DNASE1L1, DOCK2, DOCK8, DOK2, DPY19L3, DR1, DRAP1, DUSP6, DUSP7, DYNLL2, DYSF, E2F2, ECE1, EFHD2, EID1, EIF4E3, EIF4EBP2,
ELMO1, ELMO2, ELOVL3, ENC1, ENTPD1, EPHB2, EPS8L1, EPSTI1, ERICH1, ERP29, ETHE1, EVI2B, EXOC6, EXOC7, EXT1, EXTL3, EZR, F13A1, F5, FAM124B, FAM13A, FAM204A, FAM217B, FAM50B, FAM8A1,
FANCA, FBN2, FBXL5, FBXW7, FCAR, FCGR1A, FCN1, FES, FGD2, FGD3, FGD4, FGF23, FGL2, FLII, FLOT2, FNDC11, FOLR2, FPR1, FPR2, FRAT1, FRAT2, FRMD3, FUT7, FYB1, FYN,
GALNT10, GALNT3, GANC, GAREM1, GBP2, GCA, GCH1, GCNT1, GIMAP1, GIMAP2, GIMAP4, GIMAP6, GIMAP7, GIMAP8, GIT2, GLCE, GLG1, GLT1D1, GLYAT, GMFG, GMIP, GNAI2, GNGT2, GOLM1, GPAT3,
GPBAR1, GPR141, GPR27, GPR65, GPSM3, GRIN2D, GRK2, GSTK1, GULP1, GUSB, GYG1, GZF1, H2AJ, H3-3B, H3C13, HACD4, HAPSTR1, HAUS4, HCLS1, HCN2, HCST, HDAC4, HDAC7, HDX, HEBP2,
HELZ, HELZ2, HHEX, HLA-C, HMGB2, HNRNPC, HNRNPU, HOOK3, HPSE, HRH2, HSH2D, HYCC1, ICA1, ICAM2, ICAM3, IFFO2, IFI27, IFI35, IFI44, IFI44L, IFI6, IFITM1, IFITM2, IFITM3, IGFBP7,
IKZF1, IL12RB1, IL16, IL17RA, IL6R, IMPA2, IMPDH1, INKA2, INPP4A, INPP5D, INTS7, IPCEF1, IQCE, IQSEC1, IQSEC2, IRAG1, IRAG2, ISG15, ISL2, ITGA4, ITGAL, ITGAM, ITGB2, ITGB7, ITM2B,
JADE1, JAK3, JAML, JDP2, JPH4, JPT1, KAT2B, KCNE3, KCNJ2, KCNQ1, KCTD12, KCTD15, KCTD21, KCTD3, KDM1B, KDM4A, KIAA0040, KIAA1958, KIF3B, KLF13, KLF2, KLF3, KLF4, KLHDC7B, KLHL18,
KLHL42, KSR1, LBR, LGALS3BP, LILRA1, LILRA3, LILRA5, LILRB2, LIMD2, LIPN, LMNB1, LMO2, LMTK2, LOXL3, LPCAT1, LPGAT1, LRFN1, LRG1, LRRC25, LRRC8C, LRRK2, LTB4R, LTB4R2, LY6E, LY86,
LYPLA1, MAML1, MAML3, MAN2A1, MAP2K1, MAP2K6, MAP3K1, MAP3K3, MAPK14, MARCHF1, MARK2, MARK4, MAST3, MATCAP1, MBNL3, MCL1, MED13L, MED20, MEF2C, MEFV, MEGF9, MGST2, MICAL2, MINDY1, MKNK2,
MKRN1, MLC1, MLXIP, MLXIPL, MMP17, MND1, MNDA, MOB3A, MPEG1, MPP7, MPPE1, MPZ, MPZL2, MRPL16, MRTFA, MS4A4E, MS4A6A, MSN, MSRB1, MSRB2, MT1F, MT1G, MT1X, MT2A, MTARC1,
MTMR1, MTMR11, MTMR12, MVB12B, MX2, MXD3, MYADM, MYCBP, MYCL, MYD88, MYH9, MYL12A, MYLIP, MYO15B, MYO18A, MYO1G, MYO7A, MYT1, NAAA, NAALADL1, NACC2, NAGA, NAIF1, NAIP, NBEAL2,
NCF4, NCKAP1L, NCOA2, NDST2, NDUFA12, NDUFA2, NDUFB1, NEDD9, NEK3, NFAM1, NFE2, NHERF1, NHSL2, NIN, NINJ2, NIPSNAP3A, NLRC4, NLRC5, NLRP1, NLRP12, NLRP3, NLRX1, NOD2, NPEPL1, NPPC,
NPRL2, NSD1, NTNG2, NUAK2, NUDT16, NUDT18, NUDT19, NUP210, NUP42, NUP50, OAS1, OAS2, OAS3, OASL, OGFR, OPRL1, OSBPL5, OSCAR, OTOF, OTULINL, OXR1, P2RY13, P2RY2, P2RY8, PABIR1,
PABIR2, PADI4, PANK2, PAQR7, PARP3, PATZ1, PBX2, PCYOX1L, PDHB, PDK4, PDLIM2, PEAK3, PECAM1, PECR, PENK, PEX6, PGAM4, PGAP1, PGK1, PGM1, PGM2, PHF19, PHF21A, PHKA2, PIK3CG,
PIKFYVE, PIP4K2A, PKN1, PLAC8, PLAGL2, PLB1, PLBD1, PLCB1, PLCB2, PLCD1, PLCL2, PLEKHG6, PLP2, PLSCR3, PMP22, PNMA5, POC1B-GALNT4, POFUT1, POLD3, POLR3GL, POTEF, POU2F2, PPDPF, PPM1F, PPM1L,
PPM1M, PPP1R3D, PPP1R9B, PPP3CA, PRAM1, PRELID1, PRICKLE3, PRKCA, PRKCB, PRKCD, PRKD2, PRMT2IP, PRR13, PRR29, PRRG4, PSD4, PSMA8, PSME3IP1, PSRC1, PSTPIP1, PTEN, PTK2B, PTP4A2, PTPN18, PTPN22,
PTPRA, PTPRC, PTPRN2, PTPRU, PXDN, PXYLP1, PYCARD, PYGL, R3HDM2, RAB11FIP1, RAB24, RAB27A, RAB3A, RAB3D, RAB43, RAB44, RAB8A, RAC2, RALGAPA2, RAP1GAP2, RARA, RASGRP2, RASGRP4, RASSF3, RBCK1,
RBMS1, RBMS2, RBP7, RCSD1, REEP4, RELL1, RELL2, RERE, RFX7, RGS14, RGS19, RGS2, RGS3, RHOB, RHOG, RHOU, RIC1, RIMBP3, RIN1, RIN3, RINL, RIPOR2, RNASE1, RNASE2, RNASE6,
RNASEL, RNASET2, RNF149, RNF166, RNF175, RNF213, RNF31, RNF44, RO60, ROGDI, RPL28, RPP25L, RPRD2, RPS24, RPS6KA4, RPS9, RRP12, RUFY4, RXRA, S100A12, S100A4, S100A8, S100A9, S100P, S100Z,
S1PR3, SAMHD1, SASH3, SCIMP, SCLT1, SCO2, SCRN1, SECTM1, SELL, SELPLG, SEMA4B, SEPSECS, SERP1, SERPINA1, SERPINB1, SERPINB9, SETD1B, SETD7, SETDB1, SGMS2, SH2D3C, SH3KBP1, SHISA5, SHROOM1, SIAE,
SIGIRR, SIGLEC1, SIGLEC14, SIGLEC16, SIGLEC7, SIPA1, SIPA1L1, SIRPB1, SIRPB2, SIRPD, SLC12A9, SLC16A7, SLC18B1, SLC24A4, SLC25A20, SLC27A3, SLC2A9, SLC46A2, SLC9A9, SLC9C2, SLCO1B1, SLFN12, SLITRK4, SMAD1, SMAP2,
SMARCD3, SMIM33, SMPDL3A, SNRK, SNRNP27, SNX18, SNX20, SNX21, SNX32, SOD3, SON, SORCS2, SOS1, SOWAHA, SPATA6, SPECC1, SPIC, SPIDR, SPNS3, SPOCK1, SPRY3, SPTLC2, SRGAP2, SRGN, SSH2,
SSH3, ST8SIA4, STAB1, STAC3, STEAP4, STIM1, STIMATE, STIMATE-MUSTN1, STING1, STK17B, STK38, STK39, STN1, STX10, STX16, SUFU, SULF2, SULT1A1, SUSD1, SUSD3, SWSAP1, SYNE3, SYT15, SYTL1, SYTL3,
TAC4, TACC3, TADA2B, TAF10, TAPBPL, TATDN3, TBC1D10C, TBCB, TBXAS1, TCF7L2, TCHP, TCN2, TES, TESC, TET2, THEMIS2, TIPE2, TIRAP, TK2, TLE4, TLE5, TLR2, TLR4, TLR6, TM7SF3,
TM9SF4, TMC6, TMEM131L, TMEM132D, TMEM154, TMEM167A, TMEM170B, TMEM175, TMEM229B, TMEM254, TMEM71, TMPO, TMT1A, TMTC2, TNFAIP8L2-SCNM1, TNFRSF10C, TNFRSF1A, TNFSF10, TNFSF8, TNK2, TOR1AIP1, TOR4A, TOX4, TP53, TPM3,
TPPP3, TPST2, TRAF3IP3, TRAPPC1, TRAPPC9, TREM1, TREML2, TREX1, TRIM14, TRIM21, TRIM26, TRIM40, TRIM6-TRIM34, TRIM7, TRIM8, TRIOBP, TRPV4, TSHZ3, TSPAN2, TSPAN32, TUT7, TXNIP, UBA7, UBE2E3, UBE2V1,
UBQLN3, UCP2, ULK2, UNC13D, UPK3A, UTRN, VAMP5, VCAN, VILL, VIPR1, VNN2, VPS26B, VPS72, VSIR, VSTM1, WAS, WASF2, WDFY2, WDR26, WDR37, WNT6, WSB1, XKR8, XXYLT1, ZBP1,
ZBTB18, ZBTB34, ZBTB47, ZBTB7B, ZDHHC1, ZFP36, ZMAT3, ZMYND8, ZNF106, ZNF185, ZNF276, ZNF319, ZNF362, ZNF394, ZNF467, ZNF503, ZNF516, ZNF652, ZSWIM6

Down-regulated or lower (1046):
A2ML1, A4GALT, ABCB5, ABCC1, ABCG2, ABHD12, ABL2, ABR, ACE, ACHE, ACKR1, ACO1, ACOT11, ACOT6, ACP5, ADA, ADAM12, ADAM9, ADAMDEC1, ADAMTS14, ADCK2, ADGRB1, ADGRF5, ADRA2B, ADTRP,
AFDN, AGAP3, AHI1, AHRR, AIFM2, AK4, AK8, AKR1B1, AKT1S1, ALAS1, ALCAM, ALDH1A2, ALDH3A1, ALPK2, ALPK3, ALS2, AMDHD2, AMOTL2, AMPD3, AMZ1, ANKLE2, ANKRD1, ANKRD29, ANKRD66, ANXA5,
AOC1, AP1S3, APBA1, APBB2, APCDD1L, APOC1, APOE, AQP2, AQP5, AQP6, ARC, ARFGAP3, ARHGAP10, ARHGAP22, ARHGAP31, ARHGEF10, ARID5A, ARMC9, ARNT2, ASAH1, ASIC2, ATF3, ATP10B, ATP13A3, ATP1B3,
ATP6V0A2, ATP6V0D2, ATP6V1C1, ATP6V1F, ATP6V1H, ATP9B, AVPI1, B3GNT5, B4GALNT1, BAALC, BAG3, BAIAP2, BAIAP2L1, BANP, BASP1, BBS4, BCAR3, BCAS1, BCAT1, BCL2A1, BHLHE40, BMAL2, BMP7, BMP8A, BTBD19,
BTG3, C11orf96, C1orf159, C1QL2, C1QTNF1, C22orf23, C2orf72, C3, CA12, CAB39L, CACNA1G, CALHM1, CALU, CAMK1G, CAMKK1, CAMSAP1, CAMSAP2, CARD14, CASTOR1, CAVIN4, CBLN3, CBR3, CCDC148, CCDC187, CCDC57,
CCDC93, CCL17, CCL18, CCL2, CCL20, CCL22, CCL23, CCL24, CCL3, CCL4, CCL4L2, CCL7, CCM2, CCM2L, CCN2, CCND1, CCR7, CCRL2, CD109, CD209, CD22, CD274, CD276, CD44, CD58,
CD59, CD63, CD81, CD83, CD9, CDCP1, CDK14, CDK4, CDK5RAP2, CELF1, CELF6, CELSR1, CEMIP, CEP170, CEP170B, CEP43, CEP70, CFAP65, CFAP70, CFAP91, CHEK2, CHI3L1, CHKA, CHRM1, CHRNA3,
CHRNA6, CHRNA9, CHST11, CHST7, CIPC, CIRSR, CKB, CLBA1, CLCN6, CLCN7, CLDN1, CLDN12, CLDN14, CLDN2, CLDN23, CLEC5A, CLIP4, CLN8, CNN3, CNOT12, CNRIP1, COA7, COL22A1, COL4A2, COL5A1,
COL6A1, COL6A5, COL8A2, COLEC12, COPRS, COQ10A, COXFA4L3, CPM, CPNE7, CRIM1, CRLF2, CRMP1, CRTAC1, CRY1, CSF1, CSF2RA, CSF3, CSKMT, CSTB, CTNNB1, CTNND2, CTNS, CTSB, CTSF, CTSL,
CTTNBP2NL, CXCL1, CXCL13, CXCL16, CXCL2, CXCL3, CXCL5, CXCL8, CXCR4, CXXC1, CYB561A3, CYGB, CYP1A1, CYP20A1, CYP27A1, CYP27B1, CYP51A1, CYSTM1, DAGLA, DCBLD2, DCSTAMP, DDHD1, DDIT3, DDR1, DEPDC5,
DGCR8, DGKH, DHCR24, DHX34, DLGAP2, DLL1, DLL4, DLX3, DLX5, DMBX1, DNAH17, DNAJB5, DNAJC5B, DNAJC6, DNASE2B, DNER, DNHD1, DOCK3, DOCK4, DOCK6, DOK7, DOP1B, DPYSL3, DRGX, DSG2,
DSPP, DTNBP1, DTX2, DUSP10, DUSP4, DVL2, DYNLT2B, DYRK3, DZIP1L, E2F6, EAF1, EBF4, EBI3, EEF1AKMT3, EEF1AKMT4-ECE2, EHF, EID3, ELFN1, ELL3, ELMOD3, ELOC, EMILIN1, EML4, EMP1, ENDOV,
ENG, ENOSF1, ENOX1, ENTHD1, EOGT, EPAS1, EPB41L1, EPB41L2, EPB41L4B, EPOP, EPX, ERO1B, ESPNL, ESYT3, ETV3, ETV5, EVC, EYA4, EZH1, FABP3, FABP4, FAIM, FAM131C, FAM151A, FAM170B,
FAM171A2, FAM194C, FAM20C, FAM216B, FAM50A, FAM9C, FBN1, FBP1, FCRL4, FDX1, FERMT2, FHAD1, FJX1, FLCN, FLNC, FLRT2, FMNL3, FNIP1, FNIP2, FOLR2, FOXD4L6, FPR3, FRMD4A, FRMD6, FRMPD2,
FSCN1, FSD1L, FTH1, FZD4, FZD7, G0S2, GABARAPL1, GAL3ST3, GALP, GARIN4, GAS2L3, GBA1, GCLC, GCM1, GCM2, GDF15, GFPT2, GGA1, GGA2, GGCT, GJA3, GJB2, GJB6, GK, GKN1,
GLB1L, GLI3, GM2A, GMNN, GNA12, GNG12, GORAB, GPC1, GPC4, GPHN, GPIHBP1, GPNMB, GPR137B, GPR153, GPR156, GPR157, GPR161, GPR176, GPR183, GPR68, GPR84, GPX3, GPX4, GREM1, GRIP2,
GRTP1, GSAP, GSDME, GTF2IRD1, HACD1, HAGHL, HAMP, HBA1, HBA2, HBB, HCN3, HEXA, HEY1, HIF1A, HIVEP1, HMGCR, HMGCS1, HOMER1, HPS4, HS3ST1, HS3ST2, HS3ST3B1, HSD11B1, HSD17B14, HSD17B7,
HSD3B1, HSD3B2, HSD3B7, HSPA2, HTRA1, HTRA4, ICAM1, ICOSLG, ID3, IDI1, IDO1, IDO2, IER3, IFITM10, IFT122, IFT140, IGF2R, IGFN1, IGSF3, IL17REL, IL1A, IL1B, IL1R1, IL1RN, IL20,
IL20RB, IL24, IL36B, IL36G, IL36R, IL36RN, IL38, IL3RA, IL4I1, IL7, IL9R, INHBA, INPP5F, INSIG1, INSM1, IPO9, IRAK2, ITGA11, ITGAE, ITGAV, ITGAX, ITGB8, ITIH1, ITPR1, JADE3,
JAKMIP2, KANSL3, KCNA1, KCNA10, KCNC4, KCNE5, KCNG1, KCNJ11, KCNJ5, KCNN1, KCNN4, KCNS3, KCP, KCTD13, KCTD7, KDM2B, KEL, KIAA0319, KIAA1614, KIF1B, KIFC3, KLHL21, KLHL24, KLHL6, KLRG2,
KRT17, KRT78, KRT79, KY, KYNU, L1CAM, L3MBTL4, LACC1, LACTB2, LAD1, LAMB3, LAMP1, LAMP3, LDHAL6B, LGALS3, LGMN, LHFPL2, LHX5, LIF, LIMCH1, LMBR1, LOC102724560, LONRF3, LPAR4, LPIN1,
LPL, LPXN, LRATD1, LRCH1, LRRC28, LRRC32, LTBP3, LTO1, LY9, LYSET, LZTS3, MACROH2A2, MAFA, MAFF, MAG, MAMLD1, MAOA, MAP3K14, MAP4K3, MAPK8, MARCHF9, MATK, MCOLN3, MCRIP2, MECP2,
MEP1A, MFHAS1, MFSD12, MGAT5B, MGLL, MICALL1, MICALL2, MITF, MMAB, MMEL1, MMP10, MMP12, MMP14, MMP19, MMP7, MMP9, MN1, MNMIP1, MOB3B, MPZL1, MRAS, MRC1, MRC2, MREG, MRNIP,
MRPS25, MRPS6, MRTFB, MSANTD3, MSMO1, MUC2, MUCL1, MUSK, MVD, MVK, MYEOV, MYLK4, MYO1E, MYOC, N4BP3, NAA25, NAB2, NAF1, NANP, NAT8, NAV2, NCCRP1, NCEH1, NCR3LG1, NCS1,
NDP, NECTIN4, NEDD4L, NEK6, NEMP1, NEURL3, NFE2L1, NFE2L2, NFKB1, NFKB2, NIPAL4, NLRP2B, NMT2, NPC1, NPFFR1, NPR1, NQO1, NR1D1, NR1D2, NR4A3, NRARP, NRIP3, NRP1, NRP2, NSMAF,
NSMCE2, NTAN1, NUP188, NXPH4, OCSTAMP, OLFML2B, OLIG2, OLR1, OPN1SW, OR2T6, OR5B21, OR6K6, OR6N1, OR6V1, OR8G5, OR9A2, ORAI2, OSBPL1A, OSGIN1, OSGIN2, OTOA, OTUD7A, OVOL1, P2RX4, P2RX7,
PACC1, PALLD, PAPLN, PARP6, PAX8, PCDHB16, PCDHGA12, PCID2, PDE4A, PDE4DIP, PDE8A, PDP2, PDPN, PDXDC1, PDXK, PEA15, PER3, PHACTR1, PHF1, PHF13, PHLDA1, PHLDA2, PHLDA3, PHLDB1, PI4K2A,
PIK3R5, PIR, PKD1L1, PKNOX1, PLA2G4C, PLA2G7, PLAC9, PLAU, PLAUR, PLBD2, PLEK2, PLEKHG1, PLEKHM2, PLEKHM3, PLGRKT, PLIN2, PLPP3, PLPPR3, PLXNA1, PLXNA3, PMEPA1, PMFBP1, PMPCB, PNLIPRP3, POGLUT1,
POLR1D, POMT2, PPARA, PPARD, PPFIA1, PPIF, PPIP5K1, PPP1R37, PPP1R3G, PRDM16, PRKAG3, PRKCSH, PRKD2, PROC, PROCR, PRPF40B, PRRT1B, PRSS33, PRXL2A, PRXL2B, PSD3, PTCH2, PTGES, PTGR1, PTPDC1,
PTTG1IP2, PXDC1, PXMP2, QRICH2, RAB13, RAB20, RAB23, RAB26, RAB3IL1, RAB42, RAB7B, RABL2A, RAI1, RAI14, RALA, RALGDS, RAMACL, RAMP1, RAPGEF1, RARRES1, RASAL1, RASAL2, RASD1, RASGRF1, RASGRP3,
RASSF8, RBFOX2, RBM19, RBPJL, RDX, RFTN1, RFX8, RGCC, RGPD5, RGPD6, RGS1, RGS12, RHBDL3, RHOBTB3, RHOQ, RHOV, RIPK2, RNF121, RNF223, ROBO2, RORA, RPS6KA2, RRAD, RRAGD, RTL5,
RTN4R, S100A2, S1PR2, SACK1G, SBDS, SC5D, SCD, SCIN, SCML1, SCN11A, SDC2, SDC4, SDK1, SEC22C, SEH1L, SEMA3F, SEMA6B, SEMA7A, SERF1B, SERPINB2, SERPINB7, SESN2, SETDB2, SGK1, SGK3,
SGPP2, SH3BP5, SH3PXD2B, SHB, SHF, SHISAL1, SHOX2, SIAH1, SKIL, SLAMF8, SLC11A2, SLC12A8, SLC16A10, SLC17A5, SLC19A2, SLC1A2, SLC1A3, SLC22A1, SLC22A23, SLC23A1, SLC25A13, SLC25A18, SLC25A19, SLC25A27, SLC25A34,
SLC25A37, SLC26A11, SLC29A2, SLC29A3, SLC30A4, SLC35E3, SLC35F5, SLC36A3, SLC38A6, SLC38A7, SLC39A12, SLC3A2, SLC41A2, SLC43A3, SLC5A3, SLC66A1, SLC6A19, SLC6A3, SLC6A6, SLC6A8, SLC7A11, SLC7A8, SLC8B1, SLC9A7, SLCO2B1,
SLCO5A1, SLIT3, SLTM, SMAD7, SMARCA1, SMCO2, SMG6, SMG9, SMTNL2, SNX8, SNX9, SOAT1, SOAT2, SOCS6, SOD2, SOFU1, SORBS3, SOWAHC, SOX13, SPAG9, SPATC1, SPHK1, SPINK1, SPIRE1, SPMIP1,
SPMIP2, SPRED1, SPRED2, SPRING1, SPRY2, SPTBN4, SQLE, SQSTM1, SRC, SRXN1, SSTR2, ST13, ST18, ST3GAL1, ST3GAL6, STAC, STARD10, STARD13, STARD9, STEAP3, STRIP2, STUM, STX1B, STX4, STXBP1,
SUSD6, SVEP1, SYDE1, SYN2, SYNGR3, SYNPO, SYPL2, SYS1, SYT17, SYT7, TACR1, TAFA3, TANC2, TANK, TAS1R2, TAS2R38, TAS2R39, TBC1D17, TBC1D2, TBC1D7, TCHH, TCTN2, TDO2, TDP2, TDRD6,
TEKTIP1, TENM2, TESK2, TFPI2, TFRC, TGIF1, TGM2, THBS2, THRA, TIE1, TIGD6, TIMM10B, TIMP3, TIMP4, TIPE1, TLCD3A, TM4SF1, TM4SF19, TMCC3, TMEM132A, TMEM138, TMEM163, TMEM18, TMEM236, TMEM26,
TMEM38B, TMEM51, TMEM52B, TMEM53, TMEM54, TMEM97, TNFAIP3, TNFRSF11A, TNFRSF14, TNFRSF18, TNFRSF4, TNFSF14, TNFSF15, TNFSF9, TNIP3, TNNT2, TNS3, TP53BP1, TP53TG5, TPRA1, TPRG1, TPSAB1, TPSB2, TPSG1, TRAF1,
TRAF3, TREH, TRIM33, TRIM47, TRIM65, TRIO, TRIP10, TRNAU1AP, TRPA1, TRPV1, TSC1, TSPAN11, TTC28, TTL, TTLL4, TUBB4A, TUBB6, TULP3, TVP23A, TXN2, TXNRD1, UBD, UBTD2, UGCG, UNC13A,
UPB1, UPP1, USP12, USP36, USP49, USP51, VAC14, VAT1, VEGFA, VEGFB, VEGFD, VPS37C, VTN, VWCE, WDFY4, WDR19, WDR59, WDR91, WHRN, WNK2, WNT2B, WNT5A, XIAP, XIRP1, YPEL4,
ZBTB10, ZBTB40, ZBTB46, ZBTB5, ZC3H12A, ZC3H12C, ZCCHC14, ZFYVE16, ZFYVE28, ZMIZ2, ZMYND15, ZNF219, ZNF232, ZNF365, ZNF469, ZNF584, ZNF697, ZNF704, ZP2, ZSWIM4, ZSWIM5
